BRD-K49468759_KIN001-266_HA1E_24_h_10_um
Homo sapiens, Harmonizome dataset LINCS L1000 CMAP Signatures of Differentially Expressed Genes for Small Molecules

Set type: small molecule perturbation
Association: gene-small molecule associations by differential expression of gene following small molecule perturbation
Measurement: gene expression by L1000 assay

Increased expression (36):
- CSTA (cystatin A)
- IDI1 (isopentenyl-diphosphate delta isomerase 1)
- SQLE (squalene epoxidase)
- ELOVL6 (ELOVL fatty acid elongase 6)
- COX17 (cytochrome c oxidase copper chaperone COX17)
- CDKN1A (cyclin dependent kinase inhibitor 1A)
- ID4 (inhibitor of DNA binding 4)
- CYB561 (cytochrome b561)
- ABCC5 (ATP binding cassette subfamily C member 5)
- INSIG1 (insulin induced gene 1)
- KIT (KIT proto-oncogene, receptor tyrosine kinase)
- PPP1R15A (protein phosphatase 1 regulatory subunit 15A)
- L1TD1 (LINE1 type transposase domain containing 1)
- PLP1 (proteolipid protein 1)
- TCTN1 (tectonic family member 1)
- FCGBP (Fc gamma binding protein)
- FBXO11 (F-box protein 11)
- KRT13 (keratin 13)
- DHCR7 (7-dehydrocholesterol reductase)
- KRT19 (keratin 19)
- MSMO1 (methylsterol monooxygenase 1)
- HMGCS1 (3-hydroxy-3-methylglutaryl-CoA synthase 1)
- HERC5 (HECT and RLD domain containing E3 ubiquitin protein ligase 5)
- NR1H2 (nuclear receptor subfamily 1 group H member 2)
- NSDHL (NAD(P) dependent 3-beta-hydroxysteroid dehydrogenase NSDHL)
- FDFT1 (farnesyl-diphosphate farnesyltransferase 1)
- GNAQ (G protein subunit alpha q)
- SCD (stearoyl-CoA desaturase)
- BAX (BCL2 associated X, apoptosis regulator)
- DYNLT1 (dynein light chain Tctex-type 1)
- TMEM158 (transmembrane protein 158)
- GPM6B (glycoprotein M6B)
- IFITM1 (interferon induced transmembrane protein 1)
- CYP51A1 (cytochrome P450 family 51 subfamily A member 1)
- FDPS (farnesyl diphosphate synthase)
- 1060P11.3

Decreased expression (32):
- CCL4 (C-C motif chemokine ligand 4)
- TM9SF3 (transmembrane 9 superfamily member 3)
- CXCL8 (C-X-C motif chemokine ligand 8)
- IGKC (immunoglobulin kappa constant)
- RCAN1 (regulator of calcineurin 1)
- SLC5A3 (solute carrier family 5 member 3)
- SLC16A1 (solute carrier family 16 member 1)
- ECI2 (enoyl-CoA delta isomerase 2)
- MME (membrane metalloendopeptidase)
- SLC26A2 (solute carrier family 26 member 2)
- REXO2 (RNA exonuclease 2)
- CSGALNACT1 (chondroitin sulfate N-acetylgalactosaminyltransferase 1)
- ALCAM (activated leukocyte cell adhesion molecule)
- TFAP2B (transcription factor AP-2 beta)
- TOP2A (DNA topoisomerase II alpha)
- CRIM1 (cysteine rich transmembrane BMP regulator 1)
- FKBP5 (FKBP prolyl isomerase 5)
- ZW10 (zw10 kinetochore protein)
- GIMAP4 (GTPase, IMAP family member 4)
- NRN1 (neuritin 1)
- LCP1 (lymphocyte cytosolic protein 1)
- ABLIM1 (actin binding LIM protein 1)
- TPD52 (tumor protein D52)
- VDAC1 (voltage dependent anion channel 1)
- TCF4 (transcription factor 4)
- PLSCR3 (phospholipid scramblase 3)
- MAF (MAF bZIP transcription factor)
- SERPINE1 (serpin family E member 1)
- JCHAIN (joining chain of multimeric IgA and IgM)
- PALLD (palladin, cytoskeletal associated protein)
- SOX9 (SRY-box transcription factor 9)
- PRKCH (protein kinase C eta)
